AC-73-DW50_1uM
Homo sapiens, Harmonizome dataset NIBR DRUG-seq U2OS MoA Box Gene Expression Profiles

Dose=1uM, Fexofenadine, Histamine H1 Receptor Antagonists targeting HRH1 (Novartis, 3348)

Link: https://pubchem.ncbi.nlm.nih.gov/compound/3348
Set type: drug perturbation
Association: gene-drug perturbation associations by differential expression of gene following drug perturbation
Measurement: gene expression by RNA-seq

Increased expression (6):
- APRT (adenine phosphoribosyltransferase)
- RPL37 (ribosomal protein L37)
- CCT7 (chaperonin containing TCP1 subunit 7)
- VPS28 (VPS28 subunit of ESCRT-I)
- MRPL34 (mitochondrial ribosomal protein L34)
- PGP (phosphoglycolate phosphatase)
